# 3-hydroxy-DL-kynurenine-1109

Organism: Homo sapiens
Source: Harmonizome dataset CMAP Signatures of Differentially Expressed Genes for Small Molecules
Set type: small molecule perturbation
Association: gene-small molecule associations by differential expression of gene following small molecule perturbation
Measurement: gene expression by microarray

Increased expression (100):
- GNG10 (G protein subunit gamma 10)
- CAMKK2 (calcium/calmodulin dependent protein kinase kinase 2)
- CYP1B1 (cytochrome P450 family 1 subfamily B member 1)
- ENDOD1 (endonuclease domain containing 1)
- GALNT11 (polypeptide N-acetylgalactosaminyltransferase 11)
- RAI14 (retinoic acid induced 14)
- SLC37A1 (solute carrier family 37 member 1)
- PDCL (phosducin like)
- BEX4 (brain expressed X-linked 4)
- RPL13P5 (ribosomal protein L13 pseudogene 5)
- FARP1 (FERM, ARH/RhoGEF and pleckstrin domain protein 1)
- RNFT1 (ring finger protein, transmembrane 1)
- ARIH2 (ariadne RBR E3 ubiquitin protein ligase 2)
- KLF6 (KLF transcription factor 6)
- SLC7A11 (solute carrier family 7 member 11)
- MOSPD2 (motile sperm domain containing 2)
- NSUN5P2 (NSUN5 pseudogene 2)
- PHIP (PHIP subunit of CUL4-Ring ligase complex)
- RECQL4 (RecQ like helicase 4)
- FOXRED2 (FAD dependent oxidoreductase domain containing 2)
- ARHGEF10 (Rho guanine nucleotide exchange factor 10)
- HECTD4 (HECT domain E3 ubiquitin protein ligase 4)
- ATP2B1 (ATPase plasma membrane Ca2+ transporting 1)
- RAB29 (RAB29, member RAS oncogene family)
- PXN (paxillin)
- JRK (Jrk helix-turn-helix protein)
- HGH1 (HGH1 cochaperone)
- NABP2 (nucleic acid binding protein 2)
- CSGALNACT2 (chondroitin sulfate N-acetylgalactosaminyltransferase 2)
- JPT2 (Jupiter microtubule associated homolog 2)
- SRSF8 (serine and arginine rich splicing factor 8)
- UBAP1 (ubiquitin associated protein 1)
- FAS (Fas cell surface death receptor)
- PHF8 (PHD finger protein 8)
- PCOLCE2 (procollagen C-endopeptidase enhancer 2)
- CEP68 (centrosomal protein 68)
- URGCP (upregulator of cell proliferation)
- HLA-F (major histocompatibility complex, class I, F)
- NCKAP1 (NCK associated protein 1)
- TWF1 (twinfilin actin binding protein 1)
- UBTF (upstream binding transcription factor)
- MARK3 (microtubule affinity regulating kinase 3)
- CROT (carnitine O-octanoyltransferase)
- SMARCC2 (SWI/SNF related BAF chromatin remodeling complex subunit C2)
- MPDZ (multiple PDZ domain crumbs cell polarity complex component)
- PRKACB (protein kinase cAMP-activated catalytic subunit beta)
- SLC25A17 (solute carrier family 25 member 17)
- TCAF1 (TRPM8 channel associated factor 1)
- PVT1 (Pvt1 oncogene)
- SULF1 (sulfatase 1)
- GFOD1 (Gfo/Idh/MocA-like oxidoreductase domain containing 1)
- APP (amyloid beta precursor protein)
- FBXL18 (F-box and leucine rich repeat protein 18)
- ARAP2 (ArfGAP with RhoGAP domain, ankyrin repeat and PH domain 2)
- SHPK (sedoheptulokinase)
- SIK3 (SIK family kinase 3)
- ERMAP (erythroblast membrane associated protein (Scianna blood group))
- BLTP3B (bridge-like lipid transfer protein family member 3B)
- FAM114A2 (family with sequence similarity 114 member A2)
- STX2 (syntaxin 2)
- DNMBP (dynamin binding protein)
- RHOT1 (ras homolog family member T1)
- SCAMP1 (secretory carrier membrane protein 1)
- XRCC4 (X-ray repair cross complementing 4)
- SIKE1 (suppressor of IKBKE 1)
- MINDY3 (MINDY lysine 48 deubiquitinase 3)
- DNAJC16 (DnaJ heat shock protein family (Hsp40) member C16)
- ERO1A (endoplasmic reticulum oxidoreductase 1 alpha)
- CLCN3 (Cl-/H+ antiporter 3)
- TRAF5 (TNF receptor associated factor 5)
- MTA1 (metastasis associated 1)
- PLPP2 (phospholipid phosphatase 2)
- PSEN2 (presenilin 2)
- RBFOX2 (RNA binding fox-1 homolog 2)
- SENP5 (SUMO specific peptidase 5)
- ARHGAP35 (Rho GTPase activating protein 35)
- ALDH1A3 (aldehyde dehydrogenase 1 family member A3)
- PLEK2 (pleckstrin 2)
- PALS2 (protein associated with LIN7 2, MAGUK p55 family member)
- TMEM268 (transmembrane protein 268)
- SIN3B (SIN3 transcription regulator family member B)
- EYA2 (EYA transcriptional coactivator and phosphatase 2)
- FAN1 (FANCD2 and FANCI associated nuclease 1)
- STAT5B (signal transducer and activator of transcription 5B)
- CCDC91 (coiled-coil domain containing 91)
- RCN2 (reticulocalbin 2)
- PADI2 (peptidyl arginine deiminase 2)
- RIPK1 (receptor interacting serine/threonine kinase 1)
- FLJ42627 (uncharacterized LOC645644)
- PUS7L (pseudouridine synthase 7 like)
- APH1B (aph-1B gamma-secretase subunit)
- LAMB2 (laminin subunit beta 2)
- NEK1 (NIMA related kinase 1)
- WIPF2 (WAS/WASL interacting protein family member 2)
- SYNJ2 (synaptojanin 2)
- ARL4C (ARF like GTPase 4C)
- ZSCAN32 (zinc finger and SCAN domain containing 32)
- SECISBP2L (SECIS binding protein 2 like)
- SSBP2 (single stranded DNA binding protein 2)
- CYP1A1 (cytochrome P450 family 1 subfamily A member 1)

Decreased expression (100):
- ACAD8 (acyl-CoA dehydrogenase family member 8)
- ACIN1 (apoptotic chromatin condensation inducer 1)
- ADAM15 (ADAM metallopeptidase domain 15)
- AHR (aryl hydrocarbon receptor)
- ANKHD1 (ankyrin repeat and KH domain containing 1)
- APPL1 (adaptor protein, phosphotyrosine interacting with PH domain and leucine zipper 1)
- ARHGAP17 (Rho GTPase activating protein 17)
- ARMC7 (armadillo repeat containing 7)
- ASPSCR1 (ASPSCR1 tether for SLC2A4, UBX domain containing)
- CARMIL1 (capping protein regulator and myosin 1 linker 1)
- CCDC28A (coiled-coil domain containing 28A)
- CDIPT (CDP-diacylglycerol--inositol 3-phosphatidyltransferase)
- CDKN2AIP (CDKN2A interacting protein)
- CHAF1B (chromatin assembly factor 1 subunit B)
- CLDN7 (claudin 7)
- COG4 (component of oligomeric golgi complex 4)
- COQ4 (coenzyme Q4)
- CPAP (centrosome assembly and centriole elongation protein)
- CPTP (ceramide-1-phosphate transfer protein)
- CST3 (cystatin C)
- CTNNBL1 (catenin beta like 1)
- DBNDD1 (dysbindin domain containing 1)
- DDX54 (DEAD-box helicase 54)
- DGKZ (diacylglycerol kinase zeta)
- DIP2A (DIP2 acetate--CoA ligase A)
- ECHDC1 (ethylmalonyl-CoA decarboxylase 1)
- ECHDC3 (enoyl-CoA hydratase domain containing 3)
- EDC4 (enhancer of mRNA decapping 4)
- EGR3 (early growth response 3)
- EMC7 (ER membrane protein complex subunit 7)
- FAH (fumarylacetoacetate hydrolase)
- FJX1 (four-jointed box kinase 1)
- FSD1 (fibronectin type III and SPRY domain containing 1)
- FXN (frataxin)
- GMPPA (GDP-mannose pyrophosphorylase A)
- GNB2 (G protein subunit beta 2)
- GTF2F2 (general transcription factor IIF subunit 2)
- HOOK1 (hook microtubule tethering protein 1)
- IGFBP2 (insulin like growth factor binding protein 2)
- IL10RB (interleukin 10 receptor subunit beta)
- INPP5A (inositol polyphosphate-5-phosphatase A)
- KCTD15 (potassium channel tetramerization domain containing 15)
- KCTD9 (potassium channel tetramerization domain containing 9)
- KIAA0232 (KIAA0232)
- KLHL12 (kelch like family member 12)
- KRT86 (keratin 86)
- LGMN (legumain)
- LIAS (lipoic acid synthetase)
- MAPKAPK5 (MAPK activated protein kinase 5)
- MIS12 (MIS12 kinetochore complex component)
- MMACHC (metabolism of cobalamin associated C)
- MNS1 (meiosis specific nuclear structural 1)
- MNX1 (motor neuron and pancreas homeobox 1)
- MPST (mercaptopyruvate sulfurtransferase)
- MSL2 (MSL complex subunit 2)
- MYC (MYC proto-oncogene, bHLH transcription factor)
- MYH9 (myosin heavy chain 9)
- NCS1 (neuronal calcium sensor 1)
- NMB (neuromedin B)
- NMU (neuromedin U)
- PEPD (peptidase D)
- PES1 (pescadillo ribosomal biogenesis factor 1)
- PGCKA1 (PDCD10 and GCKIII kinases associated 1)
- PHLDA3 (pleckstrin homology like domain family A member 3)
- PMEPA1 (prostate transmembrane protein, androgen induced 1)
- PNKP (polynucleotide kinase 3'-phosphatase)
- PP14571
- PRSS23 (serine protease 23)
- PSMB10 (proteasome 20S subunit beta 10)
- PYGB (glycogen phosphorylase B)
- QTRT1 (queuine tRNA-ribosyltransferase catalytic subunit 1)
- RASSF1 (Ras association domain family member 1)
- REEP4 (receptor accessory protein 4)
- RGS19 (regulator of G protein signaling 19)
- RPS6KA1 (ribosomal protein S6 kinase A1)
- RSAD1 (radical S-adenosyl methionine domain containing 1)
- SAMHD1 (SAM and HD domain containing deoxynucleoside triphosphate triphosphohydrolase 1)
- SH2B2 (SH2B adaptor protein 2)
- SHROOM2 (shroom family member 2)
- SLC25A40 (solute carrier family 25 member 40)
- SLC35A5 (solute carrier family 35 member A5)
- SLC38A10 (solute carrier family 38 member 10)
- SLC39A1 (solute carrier family 39 member 1)
- SMU1 (SMU1 DNA replication regulator and spliceosomal factor)
- SPATA2L (spermatogenesis associated 2 like)
- STEAP3 (STEAP3 metalloreductase)
- STRN4 (striatin 4)
- TBP (TATA-box binding protein)
- TEX264 (testis expressed 264, ER-phagy receptor)
- TGFBI (transforming growth factor beta induced)
- THAP11 (THAP domain containing 11)
- THUMPD2 (THUMP domain 2 tRNA and snRNA guanosine methyltransferase)
- TIMM10B (translocase of inner mitochondrial membrane 10B)
- TMEM127 (transmembrane protein 127)
- TP53I3 (tumor protein p53 inducible protein 3)
- VPS11 (VPS11 core subunit of CORVET and HOPS complexes)
- ZDHHC24 (zDHHC palmitoyltransferase 24)
- ZNF33B (zinc finger protein 33B)
- ZNF84 (zinc finger protein 84)
- ZNF85 (zinc finger protein 85)
